# CPC006 HT29 24H-BRD-K81473043-0.35

Organism: Homo sapiens
Source: Enrichr library LINCS L1000 Chem Pert
Set type: genes differentially expressed after treatment with a drug or compound
Resource: https://clue.io/

Up-regulated or higher (161):
FZD9, ZC3H7B, ZNF821, BAIAP3, AMOT, HIGD1B, PHGDH, EHD4, DECR2, SRPK3, CALU, DYNC1LI2, CCL25, BTD, RIMS2, SPATA6, CLU, DYSF, CCNC, DTL, COLQ, ANXA2P2, KCNK5, MAPKBP1, RPL18,
HLA-F-AS1, GNAI2, EFCAB11, CYP2E1, NCR1, MELK, BAZ1B, ARID4B, HOXB8, ANXA2P1, PNP, LRFN4, FAH, GRM1, GNG5, NVL, CEP104, AKAP13, NTRK1, CBLL1, POLG2, GALNT1, HSPH1, ENPEP, CACNA1D,
DST, KRT10, CAPN9, PAGR1, LINC03124, CD40, HIGD2A, DNAH6, EIF1AX, MTHFD2, PKLR, BCLAF1, IVD, IDUA, CCNA2, FUBP1, ZNF83, CAPN10, ARHGAP22, RNF19A, IGFBP1, SPAG7, CCDC25, CYP1A2, CYP2R1,
ELF5, GPER1, CCND2, C21orf91, ENSA, GATA1, CASP6, CALD1, CALCRL, PSG3, CAPN1, CCT6A, GP6, APPBP2, ADD3, CCKBR, ACSF2, FOSL2, NR2F6, HADH, BSPRY, DYRK2, ZNF492, CYP2A7P1, DTX2,
CSF3R, CCHCR1, EI24, EXD3, DICER1, NTRK2, PLS1, OGT, EBP, CPA2, TRIM13, EPAS1, TBXA2R, CCDC144A, PRMT8, DCHS2, NREP, ARG1, REG1CP, EHD2, SLC38A6, RACK1, LAMB4, NUCB2, CAPN6,
RASGRP2, LMO4, IGF1R, PKP3, BTN2A1, ASCL1, DMRT1, PARD3, INTS9, TCP10L3, BMAL1, TRAPPC3, TAX1BP1, IFT81, PTPN12, ARGLU1, IL6ST, SPACA9, ETV2, DKFZP434A062, PPP2R3B, ALDH1L1, RAD50, OR10J1, INPP5D,
CLCN7, FGA, BABAM2, H2BC4, CDC5L, DCAF11, FBXO24, ACAN, BIN3, CYP46A1, DHCR7

Down-regulated or lower (225):
ACKR1, CNOT4, BNIP3L, DBH, GPX7, ASAP3, CTTN, APOC2, GFER, DOC2B, C10orf95, RRP8, MRPL19, H2AC6, HSF1, CSH1, TIMM9, BTC, GH1, EPS8, CMKLR1, CCL19, KLC2, DZIP3, CRYAB,
NCK2, FBXO9, HEBP1, GDI2, ESR1, BRD3, APEH, PIGH, EDA, HMGCS1, AUH, GART, EGFR, PSMG1, NPRL2, AMDHD2, CEP85, CHRNA5, CNTRL, BGN, CALM1, NALF2, DNAI2, NRAS, NOS3,
UBE3C, TSPAN3, ATP2B1, FPGT, CLPTM1, SESN1, GRIA3, ZMYM2, ATG9A, ELK4, HAND2, GABRG2, CPNE6, CCDC40, DTNB, RFX5, IKBKE, GRAMD1B, GNL2, STMN1, ALX3, EIF6, ADI1, GUCY1A2, CCND3,
FAM89B, DEPDC5, GNAS, HEMK1, ENDOU, CYFIP2, FLJ13224, FASLG, ARL1, BHLHE40, ATG2B, GINS3, CHMP6, CDC40, ATXN3, SMNDC1, NENF, GEMIN2, CADM3, DNASE1L1, ANO10, CAMK1G, CA4, BAHCC1, ARID5A,
BCL6, APC2, GABRA4, MSH6, FER1L4, DNAI1, EBAG9, NPC1, ASNS, DHX29, EHMT1, EML4, HLA-DRA, LDAH, CCDC33, HCN2, MACF1, GOLGA7, AMACR, B3GALT1, ATP5F1C, TENT4A, AKR1B1, ARF1, PRKACA,
RIGI, TSPAN4, APBA2, HSPA1A, ATP2C1, SACK1E, HGFAC, ATF4, DYRK1B, GIP, ADAMTS8, TRIB1, ARNT, EPO, CMA1, DOT1L, AIP, LSM14A, ASPH, CDH6, CLDN11, ITFG1, DDX6, GAS2, CUL3,
CARMIL1, GPX1, FOXG1, TMEM242, HTR5A, PAICS, CCPG1, IPO9, HLTF, BCR, IKBKB, PLEKHH3, FGF5, HLF, TPD52L2, URI1, LINC00652, FXYD3, DSP, FOLH1, GADD45B, FAM153A, HS3ST1, THAP11, RPS6,
ARPC2, CACNG5, ALOX12, NUP133, LAGE3, FRMD4B, AIF1, TNIP1, CROCC, BACH1, COBLL1, DICER1, ARHGAP25, LPGAT1, CAPG, BBS4, VCAN, KIF14, CCNH, IFNA2, AKAP13, HBQ1, HDAC6, CCN2, DPP6,
GINS1, BNC2, SH3BP5, CACNG4, CCL5, GPR65, CHD8, CPOX, H3C12, CENPM, EPHA3, OPCML, BZW1, DCAF8, RBM6, CIAO3, BAHD1, CHI3L2, KAZN, HCRTR2, RBM15B, FAM149B1, FTCD, ASB4, ALOX12B
